Set: CPC006 HA1E 24H-tw 37-10.0
Species: Homo sapiens
Database: Enrichr library LINCS L1000 Chem Pert
Set type: genes differentially expressed after treatment with a drug or compound
Resource: https://clue.io/

Up-regulated or higher (143):
PLCE1 C2orf72 ADH5 DDIT4 ENC1 INF2 ZWILCH PRAF2 APEH ALX3 MBNL2 ADAMTS7 ZC3H7B MAGI2 DDB2 FBXO11 C2orf68 EFR3B NOX4 ADCYAP1 GAA APOE CEP76 NRG1 PSMB5
ABCA4 PKP3 EPS15 CENPS HRC ASRGL1 TANK PTN ASGR2 PRPSAP2 GNL3L HDGFL3 ERAP1 RPS6KA1 CAV2 BTF3P11 ITGA7 CCR9 OAT ZWINT KIF2C HEMK1 ITGA2B JAK3 LAMA1
AASS AKR1B1 HAB1 DDB1 SYK UBQLN2 ZXDC TSPYL4 GYS1 CYP2A6 BRCA2 PSMB8 GPR22 MPC2 ASH1L CPD ANGPT2 FLJ42627 CD163 TAF4 ARHGAP22 CALU UBE2C COPS8 CBLL1
P4HTM ARHGAP6 HSPG2 KDM6A PAPOLA CA12 ATP5F1D ALG8 WASHC3 ARHGAP28 CDH9 CRELD2 IPO4 DSTNP2 ARHGAP19 JPT2 NR3C1 CA4 ARHGAP35 KIF5C CFH CAMK2G HDAC6 COL1A1 PAX4
SIRT3 GHR RBFOX1 PRPF18 CLCN6 ATG9A NTRK2 OGT PDGFRA GLUL TNNT1 DPM2 CASC3 IFT122 GABRP PYY ELAVL2 CDC42EP1 NSUN5P1 AP2S1 GUF1 CCL25 NCKAP1 SYTL2 FLNA
ZNF451 NR1H2 COL14A1 CMAS FBXO24 NUP62 CEP85 ZXDB MAPRE3 ACSF2 CLCN4 GPC4 TLCD3A DAG1 KRT10 KCNJ12 ATG12 ITCH

Down-regulated or lower (125):
- AMOT (angiomotin)
- BAD (BCL2 associated agonist of cell death)
- FXYD5 (FXYD domain containing ion transport regulator 5)
- DHRS2 (dehydrogenase/reductase 2)
- KIFBP (kinesin family binding protein)
- TMEM109 (transmembrane protein 109)
- CDH2 (cadherin 2)
- CACNA1I (calcium voltage-gated channel subunit alpha1 I)
- STAT5B (signal transducer and activator of transcription 5B)
- ATP8A1 (ATPase phospholipid transporting 8A1)
- EHMT1 (euchromatic histone lysine methyltransferase 1)
- ENOPH1 (enolase-phosphatase 1)
- ABCG1 (ATP binding cassette subfamily G member 1)
- CD226 (CD226 molecule)
- DUSP22 (dual specificity phosphatase 22)
- BBIP1 (BBSome interacting protein 1)
- ACOX1 (acyl-CoA oxidase 1)
- DENR (density regulated re-initiation and release factor)
- NUS1P3 (NUS1 pseudogene 3)
- DAXX (death domain associated protein)
- TRIM2 (tripartite motif containing 2)
- ZSCAN16 (zinc finger and SCAN domain containing 16)
- CD86 (CD86 molecule)
- XBP1 (X-box binding protein 1)
- AKTIP (AKT interacting protein)
- CNIH1 (cornichon family member 1)
- MELK (maternal embryonic leucine zipper kinase)
- DRAM1 (DNA damage regulated autophagy modulator 1)
- IL17RC (interleukin 17 receptor C)
- MYL9 (myosin light chain 9)
- PIGB (phosphatidylinositol glycan anchor biosynthesis class B)
- ZZEF1 (zinc finger ZZ-type and EF-hand domain containing 1)
- ZNHIT3 (zinc finger HIT-type containing 3)
- EXOSC2 (exosome component 2)
- TEX41 (testis expressed 41)
- EGFR (epidermal growth factor receptor)
- GPATCH3 (G-patch domain containing 3)
- TFDP1 (transcription factor Dp-1)
- PSME2 (proteasome activator subunit 2)
- CALML5 (calmodulin like 5)
- BTN3A1 (butyrophilin subfamily 3 member A1)
- ETS2 (ETS proto-oncogene 2, transcription factor)
- LPGAT1 (lysophosphatidylglycerol acyltransferase 1)
- KNOP1 (lysine rich nucleolar protein 1)
- PAICS (phosphoribosylaminoimidazole carboxylase and phosphoribosylaminoimidazolesuccinocarboxamide synthase)
- ADCK2 (aarF domain containing kinase 2)
- CD84 (CD84 molecule)
- MFNG (MFNG O-fucosylpeptide 3-beta-N-acetylglucosaminyltransferase)
- CALM1 (calmodulin 1)
- EGOT (eosinophil granule ontogeny transcript)
- IL1R1 (interleukin 1 receptor type 1)
- ATP6V1D (ATPase H+ transporting V1 subunit D)
- NMRK1 (nicotinamide riboside kinase 1)
- CYP1A1 (cytochrome P450 family 1 subfamily A member 1)
- FTSJ1 (FtsJ RNA 2'-O-methyltransferase 1)
- ZRSR2 (zinc finger CCCH-type, RNA binding motif and serine/arginine rich 2)
- C2CD2 (C2 calcium dependent domain containing 2)
- SPDL1 (spindle apparatus coiled-coil protein 1)
- TP53BP1 (tumor protein p53 binding protein 1)
- ZYX (zyxin)
- ATP5MJ (ATP synthase membrane subunit j)
- CASQ2 (calsequestrin 2)
- CEP170 (centrosomal protein 170)
- CEBPB (CCAAT enhancer binding protein beta)
- ZSCAN12 (zinc finger and SCAN domain containing 12)
- FAM50A (family with sequence similarity 50 member A)
- ACAA1 (acetyl-CoA acyltransferase 1)
- CPS1 (carbamoyl-phosphate synthase 1)
- RRN3 (RNA polymerase I transcription factor RRN3)
- RPL39L (ribosomal protein L39 like)
- CLN3 (CLN3 lysosomal/endosomal transmembrane protein, battenin)
- DNAJB6 (DnaJ heat shock protein family (Hsp40) member B6)
- CEND1 (cell cycle exit and neuronal differentiation 1)
- ERN1 (endoplasmic reticulum to nucleus signaling 1)
- P4HA2 (prolyl 4-hydroxylase subunit alpha 2)
- DDX3X (DEAD-box helicase 3 X-linked)
- H2AZ2 (H2A.Z variant histone 2)
- DKFZP434A062 (uncharacterized LOC26102)
- SMC4 (structural maintenance of chromosomes 4)
- ALDH18A1 (aldehyde dehydrogenase 18 family member A1)
- ZDHHC6 (zDHHC palmitoyltransferase 6)
- PPWD1 (peptidylprolyl isomerase domain and WD repeat containing 1)
- CHRNA4 (cholinergic receptor nicotinic alpha 4 subunit)
- GTF2A1 (general transcription factor IIA subunit 1)
- BABAM2 (BRISC and BRCA1 A complex member 2)
- WDTC1 (WD and tetratricopeptide repeats 1)
- RPN1 (ribophorin I)
- ADCY2 (adenylate cyclase 2)
- TSPAN3 (tetraspanin 3)
- CDKL5 (cyclin dependent kinase like 5)
- ASB1 (ankyrin repeat and SOCS box containing 1)
- GMIP (GEM interacting protein)
- DSCR4 (Down syndrome critical region 4)
- ESRRA (estrogen related receptor alpha)
- APPBP2 (amyloid beta precursor protein binding protein 2)
- LSR (lipolysis stimulated lipoprotein receptor)
- PPIG (peptidylprolyl isomerase G)
- CRK (CRK proto-oncogene, adaptor protein)
- FUBP1 (far upstream element binding protein 1)
- PLEKHJ1 (pleckstrin homology domain containing J1)
- HROB (homologous recombination factor with OB-fold)
- ID4 (inhibitor of DNA binding 4)
- MAPKAPK2 (MAPK activated protein kinase 2)
- RECK (reversion inducing cysteine rich protein with kazal motifs)
- CLEC7A (C-type lectin domain containing 7A)
- BCLAF1 (BCL2 associated transcription factor 1)
- ANKRD36BP2 (ankyrin repeat domain 36B pseudogene 2)
- EIF5A (eukaryotic translation initiation factor 5A)
- CD320 (CD320 molecule)
- CNOT8 (CCR4-NOT transcription complex subunit 8)
- ERBIN (erbb2 interacting protein)
- DNPH1 (2'-deoxynucleoside 5'-phosphate N-hydrolase 1)
- CNTLN (centlein)
- CDC27 (cell division cycle 27)
- PRKCI (protein kinase C iota)
- LYRM1 (LYR motif containing 1)
- DEGS1 (delta 4-desaturase, sphingolipid 1)
- FERMT2 (FERM domain containing kindlin 2)
- CCL5 (C-C motif chemokine ligand 5)
- H2AC8 (H2A clustered histone 8)
- DPY19L2P2 (DPY19L2 pseudogene 2)
- XK (X-linked Kx blood group antigen, Kell and VPS13A binding protein)
- RBM48 (RNA binding motif protein 48)
- APOC2 (apolipoprotein C2)
- CACNB1 (calcium voltage-gated channel auxiliary subunit beta 1)
